Gene set: ABCF1 knockdown 96h HCC515
Species: Homo sapiens
Database: Enrichr library L1000 Kinase and GPCR Perturbations
Set type: genes differentially expressed after knockdown, knockout, mutation or overexpression of the named gene
Resource: https://clue.io/

Up-regulated or higher (300):
ABCC8, ABO, ACSL6, ADAMTS13, ADAMTS20, ADRA1A, AGO4, AGTR2, AKIRIN2-AS1, ANGPTL8, ANKRD26, ANTXR1, AOC4P, APOC4, ARNT2, ASMTL-AS1, ATF5, ATP10A, ATXN7L1, AVPR1B, AZGP1P1, B3GNT4, B4GALT7, BCAN, BCKDHB,
BICDL1, BIN3-IT1, BTBD7, C10orf95, C13ORF41, C14ORF56, C14orf93, C1orf35, CAPN10, CCDC40, CCKAR, CCT8L2, CDKL3, CDKL5, CEP152, CEP162, CFAP46, CGRRF1, CHRM4, CHRNA4, CHRNB2, CIITA, CLN6, CNNM1, COX10,
CPLANE2, CRACDL, CRYBG2, CTDP1, CYLC1, CYP2C19, CYP2E1, DAB1, DCAKD, DCLK2, DELEC1, DGCR11, DGKQ, DIAPH3, DLX4, DNAH2, DPY19L1P1, DPYSL4, DUX4L8, DYM, E2F1, E2F2, EFCC1, ELAC1, ELP6,
EPHA1, FAABTP, FAM215A, FAM76A, FANCA, FARS2, FBXL8, FBXW4P1, FER1L4, FETUB, FGF6, FGF8, FLJ11292, FOXRED2, FZD7, GABARAPL3, GABRG3, GALR2, GEMIN7, GNL3LP1, GPR75, GRIP2, GUCA1B, H2AC4, H2BC11,
H2BC15, H2BC3, H4C4, HEXA-AS1, HFE, HGC6.3, HLA-DOA, HOXB1, HOXC6, HR, HRH3, HTR1D, HTR5A, IBSP, IBTK, IDE, IFNA21, IFNA6, IGHG1, IGLV6-57, IL17A, IL23A, INO80D, JAK3, KCNJ14,
KCNQ1, KCNQ4, KLF8, KMT2D, KRTAP5-9, KSR1, LBX1, LDLR, LECT2, LENEP, LGALS13, LINC00115, LINC01711, LMAN2, LOC100129648, LOC100134713, LOC100294145, LOC100507619, LOC399904, LOC646934, LPAL2, LPCAT4, LY6G6E, MACF1, MBD5,
METTL5, MGAT1, MGAT5, MMP17, MOCS3, MOS, MRPS18C, MTRF1L, MUC6, MYEF2, MYH13, MYO15A, MYO7B, NCAPH2, NCLN, NDUFS3, NENF, NFATC1, NFKBIB, NFRKB, NOP14-AS1, NOX3, NPAS2, NPHP1, NRG2,
NSUN7, OR2B6, OR2J2, OR2W1, OR7C1, OR7E24, P2RX3, PAPOLG, PAX1, PAX3, PCDH11Y, PCDHA2, PCDHGA11, PCDHGA9, PCDHGB6, PDE10A, PHC3, PIAS2, PIK3R2, PKD2L2, PKNOX1, POM121L9P, PPARA, PPEF2, PRAMEF12,
PRDM16, PRKACG, PRMT8, PRORP, PSPN, PURG, PVT1, PYGO1, QPCTL, RAB40C, RAD51B, RARB, RAVER2, RBFA, RBP3, RDH8, RECQL5, REEP2, REPS1, RHBDL1, RNASEH2B, RNF122, RNF185, RORC, RPA4,
RPL27, RPS23, RPS3A, RPS6, RREB1, RXFP3, SAXO6, SCAND2P, SCLY, SEMA3D, SETD4, SGCA, SIRT5, SLC16A10, SLC1A4, SLC22A14, SLC25A42, SLC35F6, SLC4A5, SLC5A5, SLC7A4, SMAD5-AS1, SMAD6, SOX1, SPACA1,
SPATA1, SPATA31C2, SPTBN4, SRC, STK38, TAAR2, TAF1A, TAS2R14, TBC1D22B, TBL1Y, TBR1, TBX6, TCL6, TCOF1, TEX13B, TEX28, TEX41, THAP9, TLX1, TMPRSS15, TPRKB, TPT1, TRAIP, TRGV5, TRIT1,
TRPC2, TSNAXIP1, TSPO2, TTC22, TTC38, TUB, TXNRD2, UBE2D2, VEZT, VN1R1, VWA7, WDR4, WRAP53, ZBTB14, ZC4H2, ZIC4, ZNF205-AS1, ZNF442, ZNF613, ZNF639, ZNF771, ZNF839, ZP2, ZSCAN12, ZZEF1

Down-regulated or lower (300):
RC3H2 KRT37 N4BP1 TCP10L3 MYO5A HYDIN KRT84 ICAM1 TRPM6 CDC42BPA LUZP4 ZNF44 TAS2R9 TUBAL3 PEG10 DOCK6 HNRNPUL2 ZBTB7C ZNF16 CHRNA10 SRPK2 SLC7A5 SMG8 MASP2 ROBO4
LMBR1L MED27 PDCL MFAP1 EEF1AKMT2 MCPH1 MLL4 HSD17B3 SMARCA5 HAP1 CCDC57 TIMP1 CEACAM4 ZC3H11A AMIGO2 HIC1 TMC7 MTSS2 DHX29 GLG1 CNNM4 PLEKHA5 SZT2 CCDC82 DDI2
SSX1 MYH7B TNFSF11 NDST1 MORC2 DMWD LINC03124 SPAG7 PPP4R2 TEFM ERICH1 STX12 SH3PXD2A NUP188 SSTR1 SLCO5A1 SEC23B TAS2R7 NUDT7 ABCC6 NDUFA8 SFT2D2 TRAFD1 USP22 CHRNA6
VPS13B DDX4 PREX2 GOSR1 ZC3H3 CNTN2 GPR107 ADD1 SNRNP35 TTLL3 KIF1C STAT5B ADCY10 HABP4 EIF4G3 SOS2 CD40LG BRAP MON1B ANKS1B ITCH NOS3 UNC5B FBXO42 BCAP29
KCNAB3 EBI3 MAP3K10 MRPS12 MOGAT2 TNFRSF8 BEAN1 NIN IFNA2 GOLGB1 SDC1 NDUFA13 B3GALT5 ASAP3 BRD7P3 HLA-DRB6 SMIM14 GIPR IL12B CACNG1 MRPS14 PHF2 POMT1 GABRQ INPP5E
CD80 REXO4 PCSK6 ADAMTSL2 TPR ESRRB NUMB PCYT1A NYX HSPA9 MVB12B PLCG1 ZNF189 TBX4 ARHGEF12 CAMKK2 KIF25 BLTP1 SOAT2 ATG10 FN1 CARD9 PAPPA2 POFUT2 DOCK9
FUS SMC5 NDUFB7 OR7A17 SRPX2 NPC1 ATXN3 SLC66A3 REST CIZ1 TOP3A FSCN3 RNF24 CLTC AAR2 USP20 WAPL ZNF79 MPI NVL TRIO COQ4 MECR ZNF518A OR2S2
SLAMF1 ACAD8 SPTLC2 RINT1 SOCS7 ZNF506 TCEAL4 SRRM2 INSL6 RAD23B ETV7 TMEM127 CRADD SSX3 TBX19 PTPRA DOCK5 VPS33A LHX5 UBQLN3 MS4A5 SSH1 DGCR8 ABTB2 DDX31
E2F6 TBC1D13 ARID3A NFE2L1 TRAF2 CD226 NCOA3 CEBPA ACSBG2 PFKFB2 ZNF696 MTOR CSTF2T HCG26 ADAM18 IFT122 DENND1B LIM2 ACOT8 IRS4 YJU2B ZNF41 IL10 DTNB RBMXL2
OLAH NEUROG3 SPEN DNM2 INPP5J SLC4A8 RGCC HMGCL THTPA SECISBP2 APPBP2 PTPN6 AMPD3 EMC1 MYO9A ULK4 HYAL4 LIMK1 GOLGA2 USP6 STOML1 HOXA4 CHST3 POLB MUL1
ENTPD7 VPS16 COL19A1 DRD4 EIF4EBP2 CCDC28B PTPN21 HS3ST3B1 HAND2 S100A13 LGALS14 RNF17 FASTKD3 UBE2K ZBP1 SCN5A ZNF395 SZRD1 PLAGL2 TOP2A VPS33B WASL SLC25A30 IPO9 CEBPB
STS KRT38 RND3 EIF3J DNAJC3 IL5 H6PD SIX5 SGK2 OR7E19P DNAAF8 SYF2 MAGEB1 OR6A2 LRRC1 MAL PRDX6 IL12A CORO7 ZNF654 ROS1 KPTN ABCB9 FMO6P SCN7A
